# Methylprednisolone succinate_NCI-H460

Organism: Homo sapiens
Source: Harmonizome dataset Tahoe Therapeutics Tahoe 100M Perturbation Atlas
Set type: drug perturbation
Association: gene-drug perturbation associations by differential expression of gene following drug perturbation
Measurement: gene expression by RNA-seq

Methylprednisolone succinate perturbation in NCI-H460 cell line (Tahoe Therapeutics)

Increased expression (100):
ASPH, EFNA5, NAMPT, CDH11, TRIO, LIMCH1, GRAMD1B, HNRNPA2B1, ELL2, SPTBN1, NEK7, TXNRD1, GAPDH, RTN4, MCL1, ESYT2, HSP90AB1, FLNB, HSPD1, PM20D1, EPB41L3, GBE1, CRIM1, PCBP2, DOCK4,
RASSF8, OGA, ITGB1, ANXA2, EZR, COL5A2, CANX, FNDC3B, KMT2C, CENPF, HSPA5, TBC1D8, HSP90AA1, FN1, SLF1, TOP2A, PDE10A, SLC2A3, ERO1A, DST, SLC2A13, RBM39, TMX4, NRCAM, GPRC5A,
PGK1, TM4SF1, TGFBI, PABPC1, HNRNPU, SPAG9, MFF, LDHA, DYNC1H1, PJA2, DNAJC5, HNRNPA1, MKI67, PPFIBP1, MGAT5, NBAS, HELZ, ANXA1, KDM6A, AGFG1, BASP1, BIRC6, ANKRD28, SFPQ, ERRFI1,
MTR, CARD16, ZEB2, PTEN, USP34, CUL4A, DDX3Y, TPM3, GDA, CHD1L, DCBLD2, NUP58, TGFBR1, UBA6, PTMA, ARID4B, USP9X, ITPRID2, WDFY2, SUCO, YWHAE, APLP2, COL8A1, CTIF, XPO1

Decreased expression (100):
- CD55 (CD55 molecule (Cromer blood group))
- CYP1B1 (cytochrome P450 family 1 subfamily B member 1)
- PDE4D (phosphodiesterase 4D)
- PDE3A (phosphodiesterase 3A)
- DPP10 (dipeptidyl peptidase like 10)
- TMSB10 (thymosin beta 10)
- SOX4 (SRY-box transcription factor 4)
- AUTS2 (activator of transcription and developmental regulator AUTS2)
- RPS24 (ribosomal protein S24)
- NALF1 (NALCN channel auxiliary factor 1)
- CDH13 (cadherin 13)
- TPT1 (tumor protein, translationally-controlled 1)
- PITPNC1 (phosphatidylinositol transfer protein cytoplasmic 1)
- PLCB1 (phospholipase C beta 1)
- SMAD2 (SMAD family member 2)
- NCKAP5 (NCK associated protein 5)
- ADAMTS6 (ADAM metallopeptidase with thrombospondin type 1 motif 6)
- SOX6 (SRY-box transcription factor 6)
- RPS6 (ribosomal protein S6)
- RPS19 (ribosomal protein S19)
- TTC28 (tetratricopeptide repeat domain 28)
- CACNA2D3 (calcium voltage-gated channel auxiliary subunit alpha2delta 3)
- P3H2 (prolyl 3-hydroxylase 2)
- SMYD3 (SET and MYND domain containing 3)
- CADM2 (cell adhesion molecule 2)
- ADGRD1 (adhesion G protein-coupled receptor D1)
- VCL (vinculin)
- IMMP2L (inner mitochondrial membrane peptidase subunit 2)
- LSAMP (limbic system associated membrane protein)
- SLC16A6 (solute carrier family 16 member 6)
- CUX1 (cut like homeobox 1)
- PRKN (parkin RBR E3 ubiquitin protein ligase)
- XYLT1 (xylosyltransferase 1)
- DENND1A (DENN domain containing 1A)
- PCDH9 (protocadherin 9)
- ESM1 (endothelial cell specific molecule 1)
- CTNND2 (catenin delta 2)
- DHRSX (dehydrogenase/reductase X-linked)
- RPL35A (ribosomal protein L35a)
- SVIL (supervillin)
- INHBA (inhibin subunit beta A)
- NTN4 (netrin 4)
- FMNL2 (formin like 2)
- AEBP2 (AE binding protein 2)
- ATP1B3 (ATPase Na+/K+ transporting subunit beta 3)
- RPL7A (ribosomal protein L7a)
- RANBP17 (RAN binding protein 17)
- TENM3 (teneurin transmembrane protein 3)
- RPL31 (ribosomal protein L31)
- SMOC1 (SPARC related modular calcium binding 1)
- ZSWIM6 (zinc finger SWIM-type containing 6)
- NT5C2 (5'-nucleotidase, cytosolic II)
- TMSB4X (thymosin beta 4 X-linked)
- PAPPA (pappalysin 1)
- IER3 (immediate early response 3)
- STEAP1B (STEAP family member 1B)
- SERPINE2 (serpin family E member 2)
- OXSR1 (oxidative stress responsive kinase 1)
- S100A6 (S100 calcium binding protein A6)
- PDE7B (phosphodiesterase 7B)
- HLA-B (major histocompatibility complex, class I, B)
- PRG2 (proteoglycan 2, pro eosinophil major basic protein)
- FNDC3A (fibronectin type III domain containing 3A)
- FTL (ferritin light chain)
- KIAA0825 (KIAA0825)
- RPS4X (ribosomal protein S4 X-linked)
- EXT1 (exostosin glycosyltransferase 1)
- MTHFD1L (methylenetetrahydrofolate dehydrogenase (NADP+ dependent) 1 like)
- ASTN2 (astrotactin 2)
- SPOCK1 (SPARC (osteonectin), cwcv and kazal like domains proteoglycan 1)
- RAB31 (RAB31, member RAS oncogene family)
- RPS8 (ribosomal protein S8)
- RPLP1 (ribosomal protein lateral stalk subunit P1)
- DNAH14 (dynein axonemal heavy chain 14)
- NLGN4Y (neuroligin 4 Y-linked)
- ACTG1 (actin gamma 1)
- RPL34 (ribosomal protein L34)
- IGF1R (insulin like growth factor 1 receptor)
- SLC7A2 (solute carrier family 7 member 2)
- INTS6 (integrator complex subunit 6)
- SLCO1C1 (solute carrier organic anion transporter family member 1C1)
- WNT2B (Wnt family member 2B)
- OGDH (oxoglutarate dehydrogenase)
- PAPPA2 (pappalysin 2)
- R3HDM2 (R3H domain containing 2)
- RPS28 (ribosomal protein S28)
- TMEM178B (transmembrane protein 178B)
- AADAC (arylacetamide deacetylase)
- SEMA3D (semaphorin 3D)
- RPL36 (ribosomal protein L36)
- FSTL4 (follistatin like 4)
- DNAH11 (dynein axonemal heavy chain 11)
- THSD4 (thrombospondin type 1 domain containing 4)
- BCAS3 (BCAS3 microtubule associated cell migration factor)
- BTG1 (BTG anti-proliferation factor 1)
- GTF2IRD1 (GTF2I repeat domain containing 1)
- RBMS3 (RNA binding motif single stranded interacting protein 3)
- ARHGEF4 (Rho guanine nucleotide exchange factor 4)
- MFSD12 (major facilitator superfamily domain containing 12)
- SLC35F3 (solute carrier family 35 member F3)
